# NXPH3

Organism: Homo sapiens
Source: CM4AI KOLF21J CRISPRi Gene Perturbation Atlas, Harmonizome

Up-regulated genes (236):
A3GALT2, ABCA6, ABCB1, ACTL10, ADAMTSL2, ADISSP, ADTRP, AKR1C8, ALX4, ANKRD40CL, ANKRD55, APBB1IP, ARHGDIG, ARSI, ASB12, ASB15, ATAD2B, ATF1, ATP9B, BCO1, BDKRB1, C2orf78, C4orf33, CABLES1, CARNMT1,
CCDC68, CCDC87, CCN5, CCND2, CD300LF, CDX1, CEACAM16, CFAP299, CFAP65, CGA, CHST5, CHSY1, CIMIP2B, CLEC4D, CLEC5A, CLMP, COQ5, CPXM2, CSNK2A2IP, DERPC, DGCR2, DIPK1C, DNAJC22, DNAL1, DND1,
DPPA3, DVL3, EFTUD2, ENPP7, EXOC3L4, F2RL2, FAIM2, FAM156A, FAM228B, FBXL4, FBXW8, FGF17, FGF9, FIMP1, FLRT3, FN1, FRK, FZR1, GABRQ, GALNT15, GDF10, GOLGA6A, GOLGA6B, GPBAR1, GPR35,
GPR55, GPT, GSTA1, H3-7, HAPLN3, HBE1, HEPHL1, HES3, HLF, HRH4, HSPB7, HSPB9, IBSP, IK, IL22RA1, ITGB3, KLHL35, KLK15, KRT13, LKAAEAR1, LMAN1L, LMOD2, LMOD3, LOC107986837, LOC124906010,
LPAR5, LRP8, LRRC70, LSM14B, LTC4S, LY6G6C, MAEL, MAGEB2, MAP3K13, MIIP, MLC1, MOGAT3, MORN5, MSANTD1, MSGN1, MSR1, MT3, MUSK, NANOS2, NFRKB, NMUR1, NOG, NOX3, NPFF, NRBP1,
NUPR1, NUTM2B, NXNL1, OR2A1, OR2A12, OR3A1, OR52K1, OR56A1, PCDHA10, PCDHAC2, PDHA2, PDPN, PFKFB1, PGA5, PGAP2, PHGR1, PLA1A, PLAAT2, PLB1, PLD6, PLXDC1, PNMA5, PNMA8C, POF1B, POU4F1,
PPARGC1A, PPP1R14D, PPP1R3G, PPP2R2A, PRICKLE4, PROZ, PRR20G, PRSS21, PTGS2, PTPRH, PVRIG, RAB28, RAD51C, RBBP9, RBM4B, RBSN, REP15, RESP18, RETNLB, RHOJ, RLN3, RNF113B, RNF44, RNGTT, RP1,
RRP15, RSPH1, RSPO1, S100P, SALL4, SAMD9, SART3, SAXO5, SCGB3A1, SCN10A, SCN2B, SEC14L6, SEMA4A, SFTPB, SGTB, SLC38A11, SLC6A12, SLC7A9, SMIM22, SMIM35, SMIM5, SPATA17, SPATA25, SPATA4, SPATA46,
SPDYE11, STAP1, SULT1A3, SYTL4, TCN1, TCP11X2, TENM4, TERB1, THRSP, TK1, TLX2, TMCO5A, TMEM40, TNC, TRDN, TRIM44, TRPC7, TRPM2, TSC22D1, ULBP3, UNC5D, USH1G, VAX2, VCAM1, VSIR,
VSX2, WDR49, WFDC1, WT1, WWC2, XKR3, ZACN, ZFR2, ZNF804B, ZNF821, ZYG11B
